# Thioguanine-24 mg/kg in Corn Oil-Rat-Bone marrow-5d

Organism: Rattus norvegicus
Source: Enrichr library DrugMatrix
Set type: genes differentially expressed in rat or human cells and tissues after a compound
Resource: https://ntp.niehs.nih.gov/drugmatrix/

Up-regulated or higher (316):
Acaa2, Acp5, Acta1, Acta2, Acyp1, Add3, Aif1, Akr1a1, Aldh3a2, Alox5ap, Ankrd13a, Anpep, Anxa1, Apoa1, Apobec1, Apoe, Arap1, Arhgap18, Arhgdib, Arhgef3, Arpc1b, Arrb2, Atp6v0b, Atp6v1a, Atp6v1c1,
Bach1, Bri3, Bsg, Bud23, C18h18orf32, C1qa, C1qb, C1qc, C2, C3, Capg, Card19, Cavin2, Cavin3, Cbln2, Ccl6, Cd302, Cd53, Cd63, Cd74, Cdc42, Cdc42ep3, Cdh1, Cdk19, Ceacam1,
Chst12, Ckm, Clec4a3, Clic2, Cln6, Clu, Cma1, Cnn2, Coa5, Col1a1, Col2a1, Col4a1, Cops9, Coro1b, Cotl1, Cox5a, Cox7a2l, Coxfa4l3, Cpa3, Cpne3, Cstb, Ctdsp1, Ctla2a, Ctsf, Ctss,
Cxcl12, Ddx27, Degs1, Dennd4b, Diaph1, Dnajc3, Dnase1l3, Dpp7, Dstn, Eef1b2, Eef1g, Eif3g, Eif4a1, Emc6, Etfb, Ethe1, F5, Fabp4, Farsb, Fcgr1a, Fcgr3a, Fcgrt, Fcna, Fcnb, Fermt3,
Fgl2, Fhl1, Fkbp11, Fkbp1a, Flna, Fmnl1, Fuca1, Fxyd2, G0s2, Galnt2, Gatad2b, Gbe1, Gda, Ggh, Git2, Glmp, Gnb1, Gpnmb, Gpsm3, Gpx3, Gpx8, Grn, Gtf3c1, Hck, Hmox1,
Hopx, Hp, Hspa5, Hspa8, Id3, Ifit3, Il16, Ilk, Irf1, Isyna1, Itgb2, Itm2c, Kmt2b, Lamp1, Lamp2, Lamtor1, Lamtor2, Lamtor4, Laptm5, Lat, Lcn2, Lcp1, Ldha, Lgals3, Lgals3bp,
Lilrb4, Limd2, LOC100910973, LOC120101643, LOC366772, LOC498277, LOC685020, Lrg1, Lrp1, Lrrfip2, Lsp1, Ly86, Lyz2, Manf, Map2k1, Map2k5, Map4k2, Ebf3, Mat2b, Mgmt, Mmp9, Mob1a, Mrpl17, Msrb1, Myadm,
Myl11, Naxe, Ndufb8, Nedd4, Nfe2l2, Ninj1, Nkg7, Notch1, Notch2, Npc2, Npy, Numb, Oas1k, Ogfrl1, Ostf1, P4hb, Papss1, Pcolce, Pdlim1, Pgghg, Pgk1, Pglyrp1, Pik3cd, Pitpnm1, Pla1a,
Plac8, Plbd1, Ppp1ca, Ppp1r12c, Ppp1r18, Ppp3ca, Prdx1, Prelid1, Prex1, Prg2, Prkd3, Prodh1, Prr13, Psmb10, Psmb3, Psmb9, Psme1, Ptpn18, Ptprj, Pts, Pttg1ip, Puf60, Pycard, Rab11a, Rab29,
Rac1, Rasa3, Rasgrp2, Rassf5, Rbpms2, RGD1561181, Rgs2, Rheb, Rhog, Rnaset2, Rnpep, Rpl12, Rpl29, Rpl32, Rpl35a, Rpl39, Rpl6, Rps20, Rps3a, RT1-Da, RT1-DMa, RT1-DMb, S100a4, S100b, Sdf2l1,
Sdhb, Selenop, Septin1, Septin2, Septin5, Septin9, Serp1, Serping1, Sert1, Sft2d1, Sh3bgrl3, Shisa5, Skap2, Slc40a1, Slco2b1, Slpi, Smad5, Smpd1, Smpdl3a, Sod2, Sparc, Spc24, Spp1, Sptbn1, Sqor,
Srgn, Stat3, Stk10, Tagln2, Taldo1, Tbc1d2b, Tes, Tgfbr1, Timp2, Tln1, Tmbim6, Tmed10, Tmem147, Tmem176a, Tmem50a, Tnip1, Tnni2, Tor1aip1, Tpm2, Tpm4, Tpsab1, Tpsb2, Trap1, Trappc6a, Trex1,
Tsc22d1, Txnip, Tyrobp, Unc119, Unc93b1, Usf2, Vcam1, Vim, Vps29, Vsir, Vwf, Wdr1, Wipf1, Ybx1, Ypel3, Ywhag

Down-regulated or lower (284):
Abcb10, Abcb6, Abtb1, Actl6a, Adora3, Akt2, Alad, Alas2, Alox15, Als2cl, Ankrd10, Ankrd13c, Anp32e, Ap2m1, Arf4, Arf5, Arhgap11a, Arl4a, Arl5c, Asns, Atad2, Atosb, Atp5mc3, B3GNT1, Bcas2,
Blk, Bnip3l, Bola3, Bpgm, Bsdc1, Bst1, Btg2, Ca2, Carhsp1, Ccna2, Ccni, Cd36, Cd37, Cdc25b, Cdc45, Cdca4, Cdca8, Cdip1, Cdk1, Cdkn2c, Cdr2, Cdv3l1, Cfl1, Ckap5, Clk3,
Cltc, Cmpk2, Cnot10, Cnp, Cnppd1, Copb2, Cops4, Cpeb4, Creg1, Ctbp1, Cxxc5, Dazap1, Ddx54, Dek, Dennd5a, Dhrs1, Dhrs11, Dlgap5, Dnajc9, Dnmt1, Dohh, Dusp7, Dut, Ebf1, Eef1e1,
Eif4e2, Emb, Eri1, Espl1, Fam117a, Fam174a, Fancd2, Fbxo7, Fcmr, Fech, Fmnl3, Fn3k, Fth1, Furin, Gata1, Gclc, Gclm, Gins1, Glcci1, Glod5, Gpcpd1, Gripap1, Gsta2, Guk1, Gypc,
H1f0, H2ax, H2az2, Haus4, Hbs1l, Hdac1, Hemgn, Hipk1, Hk1, Hmbs, Hmgb1, Hmgb2, Hmgn1, Hmgn3, Hnrnpa1, Hnrnpk, Hnrnpm, Hp1bp3, Ifrd2, Igfbp5, Incenp, Isca1, Kat2b, Kcnn4, Kel,
Kgd4, Khk, Kif15, Kifc1, Kmt5a, Lig1, Lig4, Lmo4, LOC120102456, Lsm14a, Lsm5, Lyl1, Macroh2a1, Maf1, Mcm4, Mcm5, Mdc1, Med25, Memo1, Mgst1, Mier1, Minpp1, Mki67, Mknk1, Mkrn1,
Mmp14, Mpp1, Mpst, Mrpl53, Msl2, Mta2, Mthfd2, Mybl2, Mylk2, Ncapd2, Ncaph2, Ndel1, Ndufa3, Ndufv2, Nedd4l, Nfe2, Nploc4, Nup210, Nup93, Nxt1, Orc6, Pabir1, Pacc1, Pcbp1, Pck2,
Pcna, Phospho1, Pip5k1b, Pkib, Plcl2, Polr2g, Ppm1a, Ppp1cb, Ppp2r5c, Prc1, Prdx2, Prf1, Prkar2a, Prph, Psmd12, Psmd5, Ptpa, Racgap1, Rack1, Ran, Rb1, Rbbp7, Rbm10, Rbm8a, Rec114,
Resf1, Rfc1, Rfc3, RGD1564906, Rmnd5a, Rnf10, Rnf187, Rpl10, Rpl23, Rps10, Rps11, Rps19, Rps6, Rps8, Rpsa, Rrm1, Rsad2, S100a9, Sdcbp, Selenbp1, Serbp1, Serf2, Sf3b3, Sit1, Slc16a1,
Slc30a9, Slc3a2, Slc4a1, Sltm, Smco4, Smox, Snrnp27, Snrpel1, Snx3, Sod1, Srsf5, Stk38, Stmn1, Stmp1, Stradb, Sub1, Supt16h, Syvn1, Taf4, Tardbp, Tcf19, Tcp1, Tcp11l2, Tfrc, Tjap1,
Tlnrd1, Tmcc2, Tmem131l, Tmem14c, Tmem256, Tmpo, Top1, Topbp1, Tprg1l, Tpt1, Trak2, Tuba1b, Tubb4b, Tubb5, Uba2, Ube2b, Ube2j2, Ube2r2, Ubqln4, Ucp2, Uhrf2, Urah, Urod, Usp32, Usp7,
Vdac3, Wbp2, Wdr26, Wdr45, Xpo1, Xpo7, Ybx3, Ypel4, Zfand6
